Procainamide (hydrochloride)_HT-29
Homo sapiens, Harmonizome dataset Tahoe Therapeutics Tahoe 100M Perturbation Atlas

Procainamide (hydrochloride) perturbation in HT-29 cell line (Tahoe Therapeutics)

Set type: drug perturbation
Association: gene-drug perturbation associations by differential expression of gene following drug perturbation
Measurement: gene expression by RNA-seq

Increased expression (100):
- TXNRD1 (thioredoxin reductase 1)
- HSP90B1 (heat shock protein 90 beta family member 1)
- GOLGA4 (golgin A4)
- GCLC (glutamate-cysteine ligase catalytic subunit)
- NAMPT (nicotinamide phosphoribosyltransferase)
- HSP90AB1 (heat shock protein 90 alpha family class B member 1)
- GFPT1 (glutamine--fructose-6-phosphate transaminase 1)
- PDIA3 (protein disulfide isomerase family A member 3)
- OGA (O-GlcNAcase)
- PAN3 (poly(A) specific ribonuclease subunit PAN3)
- HSPA5 (heat shock protein family A (Hsp70) member 5)
- ZNF292 (zinc finger protein 292)
- KMT2C (lysine methyltransferase 2C)
- RPL21 (ribosomal protein L21)
- ANKRD12 (ankyrin repeat domain 12)
- TAF1D (TATA-box binding protein associated factor, RNA polymerase I subunit D)
- PIK3C2A (phosphatidylinositol-4-phosphate 3-kinase catalytic subunit type 2 alpha)
- RB1CC1 (RB1 inducible coiled-coil 1)
- ADAM17 (ADAM metallopeptidase domain 17)
- PRRC2C (proline rich coiled-coil 2C)
- BIRC6 (baculoviral IAP repeat containing 6)
- RNF145 (ring finger protein 145)
- JMJD1C (jumonji domain containing 1C)
- AKAP9 (A-kinase anchoring protein 9)
- SBF2 (SET binding factor 2)
- SUCO (SUN domain containing ossification factor)
- USP3 (ubiquitin specific peptidase 3)
- ZMYM2 (zinc finger MYM-type containing 2)
- RICTOR (RPTOR independent companion of MTOR complex 2)
- FAM135A (family with sequence similarity 135 member A)
- WAC (WW domain containing adaptor with coiled-coil)
- NUP58 (nucleoporin 58)
- MBNL2 (muscleblind like splicing regulator 2)
- FTL (ferritin light chain)
- COG5 (component of oligomeric golgi complex 5)
- TRA2A (transformer 2 alpha homolog)
- RAD21 (RAD21 cohesin complex component)
- KDM3A (lysine demethylase 3A)
- ARHGEF12 (Rho guanine nucleotide exchange factor 12)
- RBM39 (RNA binding motif protein 39)
- LCORL (ligand dependent nuclear receptor corepressor like)
- NPM1 (nucleophosmin 1)
- RPS2 (ribosomal protein S2)
- CALU (calumenin)
- KDM6A (lysine demethylase 6A)
- NIPBL (NIPBL cohesin loading factor)
- TMEM41B (transmembrane protein 41B)
- PNISR (PNN interacting serine and arginine rich protein)
- DNAJC3 (DnaJ heat shock protein family (Hsp40) member C3)
- PSME4 (proteasome activator subunit 4)
- RLF (RLF zinc finger)
- UBE2D3 (ubiquitin conjugating enzyme E2 D3)
- ACBD3 (acyl-CoA binding domain containing 3)
- RNMT (RNA guanine-7 methyltransferase)
- CSNK1A1 (casein kinase 1 alpha 1)
- PUM2 (pumilio RNA binding family member 2)
- AP2B1 (adaptor related protein complex 2 subunit beta 1)
- MAP3K2 (mitogen-activated protein kinase kinase kinase 2)
- CHD1 (chromodomain helicase DNA binding protein 1)
- HELZ (helicase with zinc finger)
- HSPD1 (heat shock protein family D (Hsp60) member 1)
- PTEN (phosphatase and tensin homolog)
- NCKAP1 (NCK associated protein 1)
- MATR3 (matrin 3)
- SLMAP (sarcolemma associated protein)
- CANX (calnexin)
- PDS5B (PDS5 cohesin associated factor B)
- DSCAM (DS cell adhesion molecule)
- CCDC186 (coiled-coil domain containing 186)
- ARID4B (AT-rich interaction domain 4B)
- FAM13A (family with sequence similarity 13 member A)
- TCEA1 (transcription elongation factor A1)
- KDM2A (lysine demethylase 2A)
- UBR5 (ubiquitin protein ligase E3 component n-recognin 5)
- ZDHHC20 (zDHHC palmitoyltransferase 20)
- PREPL (prolyl endopeptidase like)
- ZFR (zinc finger RNA binding protein)
- GARS1 (glycyl-tRNA synthetase 1)
- XPO1 (exportin 1)
- PAWR (pro-apoptotic WT1 regulator)
- KIF5B (kinesin family member 5B)
- KMT2E (lysine methyltransferase 2E (inactive))
- GPBP1L1 (GC-rich promoter binding protein 1 like 1)
- TAF2 (TATA-box binding protein associated factor 2)
- XRN1 (5'-3' exoribonuclease 1)
- P4HB (prolyl 4-hydroxylase subunit beta)
- FHIP1A (FHF complex subunit HOOK interacting protein 1A)
- TLK1 (tousled like kinase 1)
- NEK7 (NIMA related kinase 7)
- ANKHD1 (ankyrin repeat and KH domain containing 1)
- WDR26 (WD repeat domain 26)
- TAX1BP1 (Tax1 binding protein 1)
- TOP1 (DNA topoisomerase I)
- COPB1 (coat protein complex I subunit beta 1)
- TPR (translocated promoter region, nuclear basket protein)
- HYOU1 (hypoxia up-regulated 1)
- UBE3A (ubiquitin protein ligase E3A)
- MARCHF6 (membrane associated ring-CH-type finger 6)
- TNFRSF10B (TNF receptor superfamily member 10b)
- CKAP5 (cytoskeleton associated protein 5)

Decreased expression (100):
MYH14, CD55, KRT20, CYP3A5, LAMA4, TNFRSF21, SLC45A4, SMAD3, ZSWIM6, GCNT3, GMDS, TJP1, EGR1, LOC102724023, LMO7, PITPNC1, INTS6, SLC12A2, KRT8, ANXA2, ATP1B1, TRIB1, ACTN4, MYO1E, BAIAP2L1,
PTPRK, POF1B, ABTB2, FRY, RNF213, SLC2A1, SNTB1, TPT1, FOSB, NAALADL2, DIAPH2, CTBP2, EXT1, PPARD, PRR5L, TMEM65, KRT19, AHNAK, ACTG1, TMSB10, MAML3, SERPINA1, CCSER1, JUN, SAMD12,
PDLIM5, KRT18, GAREM1, GAPDH, POTEF, TRAPPC9, VCL, ST3GAL1, NTN4, PKM, KLF3, SLC38A2, GSN, SCD, ETV6, ERN1, MCL1, EZR, LPP, HIVEP1, DGKH, AGAP1, ERRFI1, ZBTB20, PDE4D,
TBC1D8, MMP7, MUC5AC, WNT2B, FTH1, SGMS2, CAPN8, LYZ, HIVEP2, NDRG1, PLOD2, ASPH, TMEM123, EPB41L5, ADARB1, SLC7A1, NCEH1, FAT1, ID1, PRKN, FHL2, S100A10, MAML2, MYO5B, PLK2
